Gene set: BRD-K66030669
Species: Homo sapiens
Database: Harmonizome dataset LINCS L1000 CMAP Chemical Perturbation Consensus Signatures
Set type: small molecule perturbation
Association: gene-small molecule associations by differential expression of gene following small molecule perturbation
Measurement: gene expression by L1000 assay

Increased expression (291):
HOXA7, PCDHA10, ZNF76, GGTLC1, TRMT2B, TEX13B, HSF4, HFE, LINC01587, CXCR4, TNFSF10, H2BC3, DHRS3, KIAA0319L, H3-4, MPP3, DSN1, SPTBN4, HYI, HOXA5, BCL7C, CD63, SSTR3, MATK, LGALS9,
TMEM209, TCTN1, TRIM45, WNT16, NUDT7, ATG7, TNFSF15, GGT1, COG7, EN2, PRKACG, ADAT1, CAMK1, CNTN2, ARVCF, SCN1B, TXN2, RIMS2, FOXH1, LITAF, TTC38, ACSF2, PAFAH2, ST3GAL4, CST6,
SLC22A6, ABO, ADRA2B, SDHA, TRADD, GLB1L, ABHD17A, MAP3K20, NPFFR1, MSRA, KIAA1614, PVT1, CLEC1A, MYCT1, SPATS2, MYO1F, TAOK1, PYCARD, ZKSCAN8, CRYBB3, REM1, PDK2, CDK10, PRR14L, CA5A,
CCDC71, ASPSCR1, GDAP1, PIGQ, CLIC2, ATP8B4, MUC3A, SDHAP1, RFWD3, FGF2, WDR25, TNMD, ZMYM1, RASSF1, SUOX, SPIN2A, APEX2, CIAO3, RNF125, APOE, KRT32, RENBP, ADRB2, MTMR10, CTF1,
NALF2, NLGN1, HMGB3, HCRT, FANCC, MAP2K7, DHX58, NUBP2, PLEKHJ1, CABP5, ANO10, SLC1A7, THNSL2, ALDH3B2, CGA, NOD1, CHEK2, MINDY1, FLT3, DSCR4, MAPK13, AGBL5, JPH2, BIRC5, DBF4B,
ATOH1, NPTX1, ERAL1, HAPLN2, SLC7A2, S1PR2, SLC22A2, OTUB1, TBX5, NPVF, KRTAP4-7, BMP2, RXFP3, B3GALT4, ZNF771, TMEM39B, PGLYRP1, SLC12A3, AKR7A3, F2RL2, EPB41L4A, H1-4, METTL17, UBE2L3, CDKL5,
HLA-DQB2, ACSM1, ATPAF2, MCRS1, ASB8, ZNF611, IKBKE, LINC02249, ABHD14A, AGRP, TSPO, FBXW10B, H2AC13, SLC49A3, H2BC15, ACOX2, USP49, ARF3, TRPM8, ATF7, CROCCP3, PRICKLE3, STK39, RALGPS2, MTMR12,
STEAP4, H4C1, ABCB9, TSR2, CDKAL1, SLC5A12, DENND2D, CEP112, PDZK1IP1, SLC14A2, IGF2BP1, SULT1B1, RORC, FBXL15, TXNRD3, PECR, SLC25A30, CA11, NCF4, PCDHGB6, LIM2, MGAT4A, INPP5J, SURF2, S1PR5,
POU2F3, NKG7, NDUFB11, H2AC18, FOXN2, CBLN1, SNX29, DAPK2, JHY, NPIPB3, PPP2R1A, MRPS15, LYL1, PRLH, RAB4B, FAM120C, NDUFA9, ART4, GDNF, DRICH1, KREMEN2, CCNK, TMEM51, PLAAT4, TXNRD2,
SLC16A6, GZMM, SYP, NDUFS6, ICAM1, CRYBB1, RPS6KA1, DCAF16, PLP2, PNPLA4, CEACAM3, CST7, CNPY4, RMND1, SCIN, ATP2C2, KRT33B, KCNAB3, INHA, KSR1, LHX5, TCN2, SLC22A11, KRT38, PIK3IP1,
CCIN, LYPLA2, SLC6A7, ZNF785, SLC13A1, CISH, GTF2H3, CCT8L2, FMO5, PIN4, LAS1L, KHK, TRPM3, CCDC57, MAGIX, ACP6, KRTAP5-8, CRX, UCN, CPQ, OR7C2, CD160, VSX1, CACNA2D2, SBSPON,
ZNF136, ARSB, NME6, SLC22A13, CRYBA1, MFSD11, HHAT, SLC13A2, GSTCD, CD180, MVK, MAGED2, ARID5A, CENPM, SERPINB6, CD72

Decreased expression (202):
PDIA5, CASK, DOK4, RPP38, LMCD1, MICAL2, SERTAD2, MAVS, GFPT1, JAG1, USP20, SEC14L1, C11orf24, NAMPT, AREG, TMBIM1, ZNF106, TJP1, DSG2, HIPK1, IRF4, TSPYL5, PHKB, MPHOSPH10, CSGALNACT2,
WASF3, SEC24D, RPL39L, OXSR1, MAMLD1, PITPNA, MIR22HG, NOAZFP, UPF2, SLC43A3, VCAN, PRSS3, TNS1, ATRN, NPTN, PRELP, GARRE1, SLC2A1, STK24, ELOVL2, UGP2, NUMB, RAPGEF2, TXNRD1, KAT6B,
LEF1, TCF4, KCND2, COL11A1, PANK2, INPP1, SH3BP5, SPON1, MOK, GAB2, KIF26B, ANKS1A, SMC4, KCNK1, KLF10, ELL, COL5A2, FNDC3A, MCFD2, EHD4, DDIT4, HEPH, VPS54, NOTCH3, PER1,
PELI1, PLAGL2, BAHD1, AKAP9, HDAC4, E2F5, BACH1, STK38L, RAB1A, MAPK6, WASF2, MACIR, TMPRSS4, SQOR, MYO10, SLC19A2, PHLDA1, DENND5A, PITRM1, TFG, AOC3, HTRA2, PAPSS1, NSD3, ZC2HC1A,
MEX3C, PRNP, MXI1, LUC7L2, GTPBP2, HSD17B12, RNF13, HIVEP1, SEL1L, PRSS1, ROCK1, BRD7, SEC23IP, TM2D3, SH2B3, MTMR4, SERINC5, CSNK2A1, HSP90AB1, ZC3H7A, N4BP1, PDGFRB, DCAF4, ZCCHC24, DKK3,
RIOX2, SCN3A, TASP1, AMPD2, SETDB1, CRY2, USP25, EIF3J, PER2, ARIH1, DYRK2, ATP2B1, PLK3, RNF111, CEP68, LTBP1, MIEF1, SIDT2, ICOS, COL10A1, SNAI2, PDCD4, LRRC32, SLC38A2, EMP1,
MXD1, OSBPL2, TARS1, EREG, TPR, CD99, ARID3B, TMEM151B, BCL2L2, NDEL1, TAOK3, CDC42BPB, MTDH, SLC36A1, REC8, SQLE, ADNP, EFCAB14, RAD9A, TSG101, EGR3, PAWR, INHBA, PIK3C2A, MAPK1IP1L,
SLC7A1, THBS2, TLE4, AOPEP, F2RL1, EGR2, NOTCH4, PTPN11, MFAP5, NUP133, NID1, TICAM1, PSME4, EMC2, HNF4A, LTN1, CAB39, MLXIP, MAP9, MARCKS, PDXDC1, B4GALT4, CR1, TRIB1, ESRP1,
LRRC8D, MFSD6
